Organism: Homo sapiens
Source: Harmonizome dataset CMAP Signatures of Differentially Expressed Genes for Small Molecules
Set type: small molecule perturbation
Association: gene-small molecule associations by differential expression of gene following small molecule perturbation
Measurement: gene expression by microarray

Increased expression (99):
- ARL4C (ARF like GTPase 4C)
- MTCL2 (microtubule crosslinking factor 2)
- SYBU (syntabulin)
- L3MBTL1 (L3MBTL histone methyl-lysine binding protein 1)
- SLCO3A1 (solute carrier organic anion transporter family member 3A1)
- MEAK7 (MTOR associated protein MEAK7)
- NSUN6 (NOP2/Sun RNA methyltransferase 6)
- XYLT1 (xylosyltransferase 1)
- SMG7-AS1 (SMG7 antisense RNA 1)
- KLHL20 (kelch like family member 20)
- TK2 (thymidine kinase 2)
- SLC16A4 (solute carrier family 16 member 4)
- TTLL3 (tubulin tyrosine ligase like 3)
- WSCD1 (WSC domain sialate O sulfotransferase 1)
- QPCTL (glutaminyl-peptide cyclotransferase like)
- XRCC3 (X-ray repair cross complementing 3)
- PTPRCAP (protein tyrosine phosphatase receptor type C associated protein)
- AKAP7 (A-kinase anchoring protein 7)
- SWAP70 (switching B cell complex subunit SWAP70)
- UTP14A (UTP14A small subunit processome component)
- NPR3 (natriuretic peptide receptor 3)
- SFTPC (surfactant protein C)
- GFI1 (growth factor independent 1 transcriptional repressor)
- PHF20 (PHD finger protein 20)
- ZFPL1 (zinc finger protein like 1)
- EN2 (engrailed homeobox 2)
- WWP2 (WW domain containing E3 ubiquitin protein ligase 2)
- SLC43A1 (solute carrier family 43 member 1)
- WNT10B (Wnt family member 10B)
- GPR87 (G protein-coupled receptor 87)
- MAP3K6 (mitogen-activated protein kinase kinase kinase 6)
- MFGE8 (milk fat globule EGF and factor V/VIII domain containing)
- COPA (coat protein complex I subunit alpha)
- RPL10 (ribosomal protein L10)
- TTC38 (tetratricopeptide repeat domain 38)
- DLC1 (DLC1 Rho GTPase activating protein)
- SLC7A8 (solute carrier family 7 member 8)
- DEAF1 (DEAF1 transcription factor)
- DHODH (dihydroorotate dehydrogenase (quinone))
- GARNL3 (GTPase activating Rap/RanGAP domain like 3)
- EHMT1 (euchromatic histone lysine methyltransferase 1)
- CADM3 (cell adhesion molecule 3)
- CDK10 (cyclin dependent kinase 10)
- LRP12 (LDL receptor related protein 12)
- IL4R (interleukin 4 receptor)
- CALCR (calcitonin receptor)
- TMEM63A (transmembrane protein 63A)
- KDM4C (lysine demethylase 4C)
- RPS9 (ribosomal protein S9)
- SLC24A3 (solute carrier family 24 member 3)
- IFI6 (interferon alpha inducible protein 6)
- RIMS2 (regulating synaptic membrane exocytosis 2)
- ACSF2 (acyl-CoA synthetase family member 2)
- ART1 (ADP-ribosyltransferase 1)
- MED25 (mediator complex subunit 25)
- GAS7 (growth arrest specific 7)
- CLTA (clathrin light chain A)
- BCL11B (BCL11 transcription factor B)
- STAC (SH3 and cysteine rich domain)
- SLC12A8 (solute carrier family 12 member 8)
- APC (APC regulator of Wnt signaling pathway)
- CHST11 (carbohydrate sulfotransferase 11)
- GNG3 (G protein subunit gamma 3)
- YTHDC1 (YTH N6-methyladenosine RNA binding protein C1)
- SULT4A1 (sulfotransferase family 4A member 1)
- RASL11B (RAS like family 11 member B)
- ADAM22 (ADAM metallopeptidase domain 22)
- STAG3L4 (STAG3 cohesin complex component like 4 (pseudogene))
- SCML2 (Scm polycomb group protein like 2)
- SLC6A16 (solute carrier family 6 member 16)
- ZNF747 (zinc finger protein 747)
- PTPN21 (protein tyrosine phosphatase non-receptor type 21)
- PHC1 (polyhomeotic homolog 1)
- CASP9 (caspase 9)
- SIDT2 (SID1 transmembrane family member 2)
- PATZ1 (POZ/BTB and AT hook containing zinc finger 1)
- MAST2 (microtubule associated serine/threonine kinase 2)
- AFG2B (AAA ATPase AFG2B)
- OR2W1 (olfactory receptor family 2 subfamily W member 1)
- SOX15 (SRY-box transcription factor 15)
- IFT38 (intraflagellar transport 38)
- MYL4 (myosin light chain 4)
- CSF1 (colony stimulating factor 1)
- PTPN18 (protein tyrosine phosphatase non-receptor type 18)
- ZNF778 (zinc finger protein 778)
- DCAF8 (DDB1 and CUL4 associated factor 8)
- IL1B (interleukin 1 beta)
- PCDHB3 (protocadherin beta 3)
- CDK16 (cyclin dependent kinase 16)
- NEK9 (NIMA related kinase 9)
- NRG2 (neuregulin 2)
- STK10 (serine/threonine kinase 10)
- FARP1 (FERM, ARH/RhoGEF and pleckstrin domain protein 1)
- ALDH7A1 (aldehyde dehydrogenase 7 family member A1)
- MUC3A (mucin 3A, cell surface associated)
- CD300A (CD300a molecule)
- PCNX1 (pecanex 1)
- CHRDL1 (chordin like 1)
- IRS2 (insulin receptor substrate 2)

Decreased expression (100):
- DHRS3 (dehydrogenase/reductase 3)
- TDRD7 (tudor domain containing 7)
- PLD3 (phospholipase D family member 3)
- NDE1 (nudE neurodevelopment protein 1)
- HMOX1 (heme oxygenase 1)
- LAMP3 (lysosome associated membrane protein 3)
- ATAD5 (ATPase family AAA domain containing 5)
- THOP1 (thimet oligopeptidase 1)
- CNR2 (cannabinoid receptor 2)
- CALCOCO1 (calcium binding and coiled-coil domain 1)
- FAM110B (family with sequence similarity 110 member B)
- GTF3C4 (general transcription factor IIIC subunit 4)
- CASD1 (CAS1 domain sialic acid O acetyltransferase 1)
- PJA1 (praja ring finger ubiquitin ligase 1)
- H2AC16 (H2A clustered histone 16)
- KCTD7 (potassium channel tetramerization domain containing 7)
- RCAN3 (regulator of calcineurin 3)
- CAMK4 (calcium/calmodulin dependent protein kinase IV)
- GNB1L (G protein subunit beta 1 like)
- SEMA4A (semaphorin 4A)
- BTBD2 (BTB domain containing 2)
- FKBP1B (FKBP prolyl isomerase 1B)
- ERN2 (endoplasmic reticulum to nucleus signaling 2)
- SLC22A14 (solute carrier family 22 member 14)
- KDM5C (lysine demethylase 5C)
- POPDC3 (popeye domain cAMP effector 3)
- GALE (UDP-galactose-4-epimerase)
- ENTREP1 (endosomal transmembrane epsin interactor 1)
- PPAN (peter pan homolog)
- ELSPBP1 (epididymal sperm binding protein 1)
- EFNA3 (ephrin A3)
- BAHCC1 (BAH domain and coiled-coil containing 1)
- LMO2 (LIM domain only 2)
- UAP1L1 (UDP-N-acetylglucosamine pyrophosphorylase 1 like 1)
- NACA2 (nascent polypeptide associated complex subunit alpha 2)
- ZNF423 (zinc finger protein 423)
- CINP (cyclin dependent kinase 2 interacting protein)
- MSI1 (musashi RNA binding protein 1)
- ZDHHC11 (zDHHC palmitoyltransferase 11)
- CCZ1B (CCZ1B vacuolar protein trafficking and biogenesis associated)
- REM1 (RRAD and GEM like GTPase 1)
- RNF122 (ring finger protein 122)
- LZTS3 (leucine zipper tumor suppressor family member 3)
- ARID3B (AT-rich interaction domain 3B)
- TEX15 (testis expressed 15, meiosis and synapsis associated)
- MTHFD2L (methylenetetrahydrofolate dehydrogenase (NADP+ dependent) 2 like)
- HIRA (histone cell cycle regulator)
- KIF13B (kinesin family member 13B)
- ARHGEF26 (Rho guanine nucleotide exchange factor 26)
- VN1R1 (vomeronasal 1 receptor 1)
- TSNAXIP1 (translin associated factor X interacting protein 1)
- EXO5 (exonuclease 5)
- ARC (activity regulated cytoskeleton associated protein)
- LCP1 (lymphocyte cytosolic protein 1)
- EXD3 (exonuclease 3'-5' domain containing 3)
- ZC3H3 (zinc finger CCCH-type containing 3)
- C10orf95 (chromosome 10 open reading frame 95)
- C1orf105 (chromosome 1 open reading frame 105)
- TNKS2 (tankyrase 2)
- PLEK2 (pleckstrin 2)
- H2AC13 (H2A clustered histone 13)
- PLCB3 (phospholipase C beta 3)
- PIK3R5 (phosphoinositide-3-kinase regulatory subunit 5)
- MAMLD1 (mastermind like domain containing 1)
- JMJD4 (jumonji domain containing 4)
- SLC9A2 (solute carrier family 9 member A2)
- MAST3 (microtubule associated serine/threonine kinase 3)
- NOCT (nocturnin)
- CTSF (cathepsin F)
- TRMT2A (tRNA methyltransferase 2A)
- CILP (cartilage intermediate layer protein)
- CCP110 (centriolar coiled-coil protein 110)
- MBNL3 (muscleblind like splicing regulator 3)
- CCNL2 (cyclin L2)
- KIAA0513 (KIAA0513)
- SLC41A3 (solute carrier family 41 member 3)
- TRIM25 (tripartite motif containing 25)
- YIF1B (Yip1 interacting factor homolog B, membrane trafficking protein)
- CAMTA1 (calmodulin binding transcription activator 1)
- ZNF350 (zinc finger protein 350)
- PODNL1 (podocan like 1)
- ALG12 (ALG12 alpha-1,6-mannosyltransferase)
- KANSL1L (KAT8 regulatory NSL complex subunit 1 like)
- NEAT1 (nuclear paraspeckle assembly transcript 1)
- IFT22 (intraflagellar transport 22)
- WDR76 (WD repeat domain 76)
- RECQL4 (RecQ like helicase 4)
- GRPR (gastrin releasing peptide receptor)
- APBB3 (amyloid beta precursor protein binding family B member 3)
- AUTS2 (activator of transcription and developmental regulator AUTS2)
- IFT70A (intraflagellar transport 70A)
- CES3 (carboxylesterase 3)
- ETS2 (ETS proto-oncogene 2, transcription factor)
- NABP2 (nucleic acid binding protein 2)
- WDR62 (WD repeat domain 62)
- SGK1 (serum/glucocorticoid regulated kinase 1)
- AAAS (aladin WD repeat nucleoporin)
- VPS39 (VPS39 subunit of HOPS complex)
- ADAM23 (ADAM metallopeptidase domain 23)
- HCFC2 (host cell factor C2)

Gene set: metampicillin-5540
